Minodronic acid_NCI-H2347
Homo sapiens, Harmonizome dataset Tahoe Therapeutics Tahoe 100M Perturbation Atlas

Minodronic acid perturbation in NCI-H2347 cell line (Tahoe Therapeutics)

Set type: drug perturbation
Association: gene-drug perturbation associations by differential expression of gene following drug perturbation
Measurement: gene expression by RNA-seq

Increased expression (100):
ITGA2, SAMD4A, MYH9, EXT1, ACTG1, LPP, LIMCH1, EFNA5, PLEC, FBXO32, TMSB10, LMO7, TRIO, LAMC2, TMSB4X, ZSWIM6, SOX4, YWHAZ, PARP14, AHNAK, LAMB3, PTMA, DSPP, IFI27, FTL,
NAV2, GAPDH, P4HA1, IGFBP3, MYO1E, GOLGB1, RNF213, MACF1, PLOD2, CTNND1, HSP90B1, PABPC1, ARHGAP5, WSB1, RAB11FIP1, MICAL3, SMURF1, AKAP13, ERBIN, VEGFA, APLP2, IFI6, ATXN1, MYO6, PDLIM5,
UBE2H, PGBD5, RAI14, SH3KBP1, LMNA, GBE1, STAT1, AFF1, ZBTB20, VCL, SMAD3, ARHGEF3, EIF1, INPP4B, RBM47, DYNC1H1, TXNIP, MX1, ETV6, SDC4, RCOR1, ERRFI1, HLA-B, AGAP1, BASP1,
SVIL, ABL2, PATJ, RALGPS2, FNIP1, MX2, CSTB, RAD51B, TMEM165, DDX60L, DDX60, CTBP2, BBX, AHNAK2, ALCAM, MACC1, FLNB, TANC2, MAP1B, ANKRD17, KDM2A, AP3B1, LOC112694756, RERE, IFI16

Decreased expression (100):
POTEF, FN1, HMGA1, NAMPT, CCNL1, TFG, HSPA5, TSC22D2, FXR1, RNF145, MAP4K5, DHX9, USP3, GARS1, MAL2, UBA6, RBPJ, ERO1A, NFKBIA, DHX15, TBL1XR1, NUP58, MSMO1, MARCHF6, QKI,
DYRK1A, PSMD14, AZIN1, ZNF292, RYBP, G2E3, ADAM9, BHLHE40, RIPK2, PTP4A2, FOSL1, HIF1A, CD46, SMC4, SLC38A1, SMG7, ANXA5, TRA2B, PEG10, WAC, CD83, RHEB, TOP2A, TAF1D, ECT2,
RLF, TMEM131L, KMT2E, NFKB1, LDHB, PRRC1, SSBP2, VAPA, RYK, SREK1, YBX1, MIER1, FAM162A, WDR43, MATR3, RPL35A, LRRFIP2, OLA1, MIS18BP1, WDR36, UGCG, WTAP, CDC73, ATP13A3, CDK17,
BIRC3, ITGB1, PCBP2, PDS5B, NUP54, DENND4A, PLEKHF2, TUBA1B, LRRC1, ZBTB10, CYP51A1, U2SURP, HMGCS1, NPTN, CHMP2B, SEPTIN7, ATP5F1B, DEK, MEF2A, IARS1, PNISR, AGFG1, PDPK1, FIP1L1, FOXJ3
